Organism: Homo sapiens
Source: Enrichr library LINCS L1000 Chem Pert
Set type: genes differentially expressed after treatment with a drug or compound
Resource: https://clue.io/

Up-regulated or higher (78):
ABCC5, ACAA2, ADAT1, ADD3, ADH5, ADRA1A, AKAP13, ANKRD12, APBA1, AQP7, ASB4, ASRGL1, ATP6V0E1, BAHCC1, BAZ2A, BRAP, BRD3OS, C5, CARD10, CD81, CDC42EP4, CDK10, CFAP68, CLCNKB, CLN3,
COL4A3, COMMD8, COPZ1, CSK, CTF1, CTRB2, CTSL, CYP2R1, DOCK6, DTL, DUSP11, EDA, EP300, ERAP1, ERG28, FERMT2, GSAP, H2BC8, HTR5A, IL16, IL6ST, ITGA10, ITGBL1, LOX, MBNL1,
MLEC, MVB12B, NCK1, NEU2, NFX1, NR0B1, NR0B2, NRTN, NUDT9, PATJ, PIP4K2A, PKP3, PPP1R14B, PRKAG2, PTK2B, PWP1, RBM15B, RFX1, RRP8, SNAP25, TBC1D1, TM4SF1, TMCC1, TOX4, UBR7,
VIPAS39, XK, ZNF10

Down-regulated or lower (66):
- ABCA5 (ATP binding cassette subfamily A member 5)
- ABCA6 (ATP binding cassette subfamily A member 6)
- ABCC3 (ATP binding cassette subfamily C member 3)
- ADARB1 (adenosine deaminase RNA specific B1)
- AGRN (agrin)
- AKR1C1 (aldo-keto reductase family 1 member C1)
- AKT1 (AKT serine/threonine kinase 1)
- ALDOA (aldolase, fructose-bisphosphate A)
- APOBEC3G (apolipoprotein B mRNA editing enzyme catalytic subunit 3G)
- APOE (apolipoprotein E)
- ARHGAP25 (Rho GTPase activating protein 25)
- ARID1A (AT-rich interaction domain 1A)
- ASAP3 (ArfGAP with SH3 domain, ankyrin repeat and PH domain 3)
- ASMT (acetylserotonin O-methyltransferase)
- ASPH (aspartate beta-hydroxylase)
- ATP2B2 (ATPase plasma membrane Ca2+ transporting 2)
- BMP1 (bone morphogenetic protein 1)
- CADM4 (cell adhesion molecule 4)
- CALM1 (calmodulin 1)
- CALR (calreticulin)
- CASC3 (CASC3 exon junction complex subunit)
- CBL (Cbl proto-oncogene)
- CD24 (CD24 molecule)
- CDKN2D (cyclin dependent kinase inhibitor 2D)
- CEBPE (CCAAT enhancer binding protein epsilon)
- CHCHD7 (coiled-coil-helix-coiled-coil-helix domain containing 7)
- CIAO3 (cytosolic iron-sulfur assembly component 3)
- CLEC1B (C-type lectin domain family 1 member B)
- CLTCL1 (clathrin heavy chain like 1)
- CMA1 (chymase 1)
- CPLANE1 (ciliogenesis and planar polarity effector complex subunit 1)
- CYP1A1 (cytochrome P450 family 1 subfamily A member 1)
- DCAF8 (DDB1 and CUL4 associated factor 8)
- DHRS9 (dehydrogenase/reductase 9)
- DIAPH1 (diaphanous related formin 1)
- DYRK2 (dual specificity tyrosine phosphorylation regulated kinase 2)
- EEF1D (eukaryotic translation elongation factor 1 delta)
- EGR1 (early growth response 1)
- EVA1B (eva-1 homolog B)
- G3BP2 (G3BP stress granule assembly factor 2)
- GATA2 (GATA binding protein 2)
- GGA1 (golgi associated, gamma adaptin ear containing, ARF binding protein 1)
- GINS1 (GINS complex subunit 1)
- GMNN (geminin DNA replication inhibitor)
- GOLPH3L (golgi phosphoprotein 3 like)
- HEG1 (heart development protein with EGF like domains 1)
- HMBS (hydroxymethylbilane synthase)
- HNRNPL (heterogeneous nuclear ribonucleoprotein L)
- IKBKB (inhibitor of nuclear factor kappa B kinase subunit beta)
- IKBKE (inhibitor of nuclear factor kappa B kinase subunit epsilon)
- LSR (lipolysis stimulated lipoprotein receptor)
- MAP2K5 (mitogen-activated protein kinase kinase 5)
- NALF2 (NALCN channel auxiliary factor 2)
- NRCAM (neuronal cell adhesion molecule)
- ODR4 (odr-4 GPCR localization factor homolog)
- P4HA2 (prolyl 4-hydroxylase subunit alpha 2)
- RITA1 (RBPJ interacting and tubulin associated 1)
- WDTC1 (WD and tetratricopeptide repeats 1)
- YME1L1 (YME1 like 1 ATPase)
- ZNF79 (zinc finger protein 79)
- ZNF821 (zinc finger protein 821)
- ZNF862 (zinc finger protein 862)
- ZNF91 (zinc finger protein 91)
- ZSCAN5A (zinc finger and SCAN domain containing 5A)
- ZSWIM1 (zinc finger SWIM-type containing 1)
- ZWILCH (zwilch kinetochore protein)

Gene set: CPC014 NPC 24H-hy-70061-10.0
